Organism: Mus musculus (genes given as human orthologs)
Source: ChEA3 benchmark signatures
Content: genes that go down after a single transcription factor is knocked out, knocked down or overexpressed (GEO study)

Genes (258):
ABCC2, ACOT2, ACOT6, ACSS1, ACSS2, ACTR3B, ACTR5, ADAT2, ADGRD1, ADHFE1, AHSG, AIG1, AK8, AKAP9, AOAH, APIP, APOD, APP, AQP11, ARNT2, ATF5, ATRAID, ATXN7L1, BICD1, BLOC1S2,
BMI1, BMP4, BPHL, BTBD1, CALHM5, CALML4, CAPS2, CC2D2A, CDH9, CELSR1, CEP350, CHGA, CHN1, CHRNA5, CIRBP, CLCA4, CLCN5, CLDN17, CLK1, CLYBL, CMBL, COA8, COMMD10, COQ4, COX20,
CRADD, CREG1, CRISP1, CRYL1, CRYM, CYBB, DCSTAMP, DDAH1, DDR2, DECR1, DERA, DHDH, DMRTA1, DNAJB13, DNAJC15, DNAJC22, DNAJC5G, DTD2, EBF1, ECHS1, EHD3, EIF4G3, EPAS1, ETV1, F8,
FBXO47, FIGN, FKRP, FYCO1, GAB3, GADD45A, GALC, GDAP1L1, GDE1, GINM1, GPATCH1, GPHN, GPR155, GPX8, GRIK4, GRK3, GTSF1, GUCY1A2, GUSB, GVINP1, HEBP1, IFNGR2, IL17B, INA, ISOC1,
ITGA1, JAM3, KCNMA1, KCTD1, KDELR3, KIDINS220, KNSTRN, KRTAP24-1, KRTCAP2, LCE3B, LCK, LGALS3, LMF1, LYPLAL1, MACROH2A2, MED16, METTL3, MIGA1, MINDY2, MIR323A, MIR370, MIR377, MIR380, MIR485, MORC4,
MORN4, MRPL23, MRPS28, MTMR1, MTMR10, MYPN, NAALADL2, NALF2, NAP1L2, NBEA, NCAM1, NCKAP1L, NCOA1, NDUFAF3, NDUFB11, NDUFB9, NDUFC1, NME3, NOVA1, NR0B1, NT5DC1, NUDT17, ONECUT2, OOEP, OPTN,
OTX2, PABPN1L, PCCB, PCIF1, PCLO, PCSK1, PHF19, PHKB, PHYH, PHYKPL, PI4KA, PIGU, PKD2, PLA1A, PLA2G1B, PLA2G2E, PLAAT3, PLCB4, PLCE1, PLET1, POLB, POLE2, POLR1H, POLR1HASP, PORCN,
PPT1, PREX2, PRKAA1, PRKCA, PRKCB, PRMT8, PRSS41, PRSS50, PTBP2, QTRT1, RARS2, RBKS, RECK, RIMS2, RIPPLY1, RLN3, RMND5B, RPP21, RPP38, SAR1B, SBF2, SEC24D, SEPTIN1, SETBP1, SFMBT2,
SGCB, SGSM2, SLC18A1, SLC27A2, SLC28A1, SMDT1, SMIM8, SNRPN, SNTB1, SOBP, SOHLH2, SORCS2, SPA17, SPATA24, SPIN4, SPOCK2, SPRYD4, SQSTM1, SRGN, SRI, ST6GALNAC3, STEAP1, STRIP1, SYNDIG1, TARM1,
TBC1D19, TCF7L2, TCP11L1, TEN1, TEX26, THAP2, TMEM128, TMEM220, TPK1, TSPAN6, UBE2QL1, UNC13B, USP11, USP25, USP31, VIM, VPS41, VSIG2, WDR64, WLS, XPA, YY1, ZC3H6, ZCCHC3, ZDHHC2,
ZDHHC4, ZEB1, ZFP36L1, ZFP37, ZHX1, ZIC2, ZIC3, ZSWIM5

Experiment: YY1 KD MOUSE GSE31784 CREEDSID GENE 1333 DOWN
